Gene list: Pitavastatin
Species: Homo sapiens
Database: Enrichr library LINCS L1000 Chem Pert Consensus Sigs
Set type: genes differentially expressed after treatment with a drug or compound
Resource: https://maayanlab.cloud/sigcom-lincs/#/Download

Up-regulated or higher (246):
YPEL5, LYZ, CHD9, TSPO, ABCC3, TM7SF2, KLF6, CDKN1A, PGGHG, CRABP2, DCN, DSP, SPINK1, VAT1, FABP4, TFF1, CSTA, AKR1B10, AKR1C3, ANG, CES2, CX3CR1, HMGCR, TOB1, AGR2,
AZGP1, TIMP4, ST6GALNAC2, CALCA, MMP2, FOXO4, NSDHL, WDTC1, KRT14, DEGS1, FAXDC2, DHCR24, LGALS4, APOD, CEACAM5, RTN4, SERPINB5, IGFBP6, TRIB3, PSCA, ACADVL, IRS2, TM4SF4, TCN1, ANXA4,
DUSP4, SLC35E2B, RHBDF1, CAPN1, EHD3, SCD, CYP51A1, PLEKHM1, ATP9A, HEBP2, ADH1B, RET, PYGB, TOX3, PDZK1IP1, MMP1, CDIPT, TMPRSS3, STS, IRF9, TMEM164, SPON2, CALML5, MAP3K7CL, IMPA2,
S100A4, LSS, AKR1C2, HBP1, JAG1, CNIH4, SQLE, CARD10, ZNF185, IDH1, LDOC1, TSPAN15, NAGK, RBM34, ARHGAP1, ADGRG6, S100A14, DPP4, LPIN1, HSD17B7, MAP3K5, CST1, FLRT3, SCNN1A, MSMO1,
SH3BGRL3, MUC5B, KLHDC2, MAGED1, PPL, MUC1, DPYSL2, ARMCX1, CRIP1, RXRA, ALDH2, CST3, FADS1, SERPINB1, SOX11, TMCC1, RETREG1, TSC22D3, RIN2, TRIM29, FDFT1, ANXA10, ITPRID2, MUC5AC, CAPG,
CAPN2, IL1RN, CYB5R3, FDPS, NDRG1, TST, LUM, AMIGO2, ERBB3, GABRP, IDI1, PERP, SDCBP, SCGB1D2, ELOVL6, TLR4, LDLR, FAM50A, FBXO28, LPAR2, ORAI3, GPX2, GCNT3, CTBP2, GLRX,
ACSL1, TBC1D9, GAREM1, MINDY1, ADCY1, SLC1A1, S100P, ITGB4, PLAAT3, FHL1, AKR7A2, WDR45, ACAT2, JUP, PYCARD, SPSB3, SLC38A2, FAM114A1, TIMP1, GREM1, SEL1L3, TTC39A, JUND, INSIG1, TXNIP,
CCNG2, LGR4, RHOA, KDELR3, MANSC1, GPER1, BPHL, AKR1C1, CNPY3, BTG2, CD36, VNN1, MGLL, XBP1, SDC1, CEBPB, DSG1, SRD5A1, MTMR11, MVP, TMC5, DHCR7, AHNAK2, BCAS1, PIEZO2,
TUBA1A, STUB1, JCHAIN, TFF2, CTSE, ADIPOQ, TSPAN8, HMGCS1, FA2H, F5, ATP2A3, AHNAK, FADS2, REEP1, GPX4, KLK11, CYP3A5, CTSK, CD55, ELOVL4, KLF2, ZCCHC24, SEC31A, RABAC1, SARAF,
OSBPL10, SOX9, POLD4, CDC25B, CEACAM6, NVL, SCGB2A2, CFD, S100A11, WIPI1, SYBU, WDR13, PLXNB2, TRIOBP, CCDC92, SULT1C2, ECM1, QPCT, AHR, ARHGEF2, PLIN1

Down-regulated or lower (249):
NOP16, CXCL9, MAD2L1, WT1, CXCL8, PLOD2, SINHCAF, NUP205, CHORDC1, AGPAT5, FAF1, HERC5, INPP4B, HAT1, FABP5, TOMM34, TRAF3, P2RX5, AQP4, CSRP2, PPID, ABCC4, CD200, PDSS1, SLC7A6,
CHI3L2, CNN3, MYLK, RRS1, EMX2, SERPINE1, SLIRP, TPRKB, RAB11FIP2, PUS7, MSX1, LMNB1, CDH3, RFC3, NOC3L, SLC39A8, CCL20, TFRC, IL6, IL13RA2, FKBP14, HPRT1, IL33R, ZNF551, PRMT1,
RRAGD, AURKA, PRAME, ATP5MC3, DHRS2, SDC2, WDR12, TIPIN, MT1F, SLC16A1, EXOSC4, SLC5A6, CYC1, RCAN1, SGPP1, CXCL1, PPAT, HLTF, TRH, ANP32E, MRTO4, POLE2, MICB, GLIPR1, SMAD5,
TDP1, FOSL1, ACTA2, TYRP1, SNRPF, SATB2, TMEM38B, QDPR, CRABP1, ERG, NUP37, PEG3, WIF1, C1QBP, CHODL, LBH, FGFR3, WWC1, TSPAN7, TRAT1, BCCIP, NPM1, GALNT12, TCIM, PTDSS1,
METRN, SLC1A3, DLK1, MRPS28, AKAP12, PBK, GLS, BIRC5, SHCBP1, HSD11B2, CCN1, MT1E, CDC20, RUVBL2, PFN2, LIPT1, EIF5A, CXCL13, MT1G, MED28, NPM3, EXOSC9, ID3, MAGEA6, MIS18A,
TSPAN5, HSPD1, RANBP1, PRKCQ, HSPE1, MRPL12, RCN2, NCBP2, PRIM1, ELAVL1, TRIM28, EMC8, GADD45B, AHSA1, RBP1, PDE8B, SPARCL1, CPVL, GAD1, DRC9, RPL39L, SH3GL3, MAGEA3, CCN2, MRPL42,
LAMP3, EFEMP1, BTG3, CDC25A, POLR2D, NDUFB5, GBP1, FZD6, QRSL1, ICAM1, FOLR1, FAM216A, MMP12, CD69, SKP2, CADM1, HSPA14, MCM10, ITK, GPM6B, PAICS, CXCL10, PNO1, PIAS2, MYL9,
DDX18, SSR3, PRPS2, PSMA3, TFAM, EIF2S1, CHEK2, TNFAIP3, CCNA2, CYCS, NIP7, SORL1, SERPINH1, FAM107A, VRK1, EPB41L2, NEDD9, GABPB1, HSPH1, RRP1B, DIO2, SELL, FJX1, TGM2, LAMP5,
EBNA1BP2, TCL1A, WDR43, NDC1, PLTP, LMO4, POLG2, BOP1, FAM171A1, ALDH1A2, CCL2, IFRD2, SLC39A4, RPIA, THBS1, DLC1, BAG2, SLC25A32, ANAPC1, CDKN3, RUBCNL, GINS2, RHOBTB3, OIP5, TRIP13,
TBC1D1, ABCE1, STOM, CDK1, HOMER1, CD83, NLRP2, CTSZ, ENPP2, EPCAM, LEF1, ODC1, MMP9, CLDN8, CD48, NDUFAF4, TIMM9, ADGRA3, PSTPIP2, UBE2S, LAPTM4B, AK4, CD38, DUSP2
